Gene set: GRK5 knockdown 96h A375
Species: Homo sapiens
Database: Enrichr library L1000 Kinase and GPCR Perturbations
Set type: genes differentially expressed after knockdown, knockout, mutation or overexpression of the named gene
Resource: https://clue.io/

Up-regulated or higher (300):
ABCC9, ADAM17, ADAMTS6, ADAR, ADCY10, ADD1, ADGRE2, ADRA2C, AFDN, AGTR2, AIRE, AKAP11, AP5Z1, APAF1, APC2, ARB2A, ARL4D, ASIP, ATF2, ATOSB, ATXN3, B3GALT1, BCL2L11, BCL2L13, BEGAIN,
BLCAP, BRCC3, BRME1, BRSK2, C1QL1, C5AR2, CABP5, CACNA2D1, CACNB1, CALCRL, CCDC134, CCDC40, CD22, CDH15, CDH9, CEACAM3, CEP164, CEP295, CEP41, CEP83, CFAP410, CHRM4, CHRNE, CLBA1, CLCN4,
CLSPN, CMA1, CNGA3, CNNM1, CRX, CRYBB2, CTNND2, CXXC4, CYBB, DCAKD, DDR1, DDR1-DT, DDX42, DENND6B, DGCR5, DOCK6, DOT1L, DRD4, DSTYK, DTNB, EEF1AKMT2, EFNA2, EHMT1, EML2, EMP2,
EMSY, ENTPD7, EPB41L4A, EPCIP, EPHA5, ESRRB, ETS1, ETV3, EXO5, FAIM, FCF1, FETUB, FEZF2, FGD1, FGF22, FLJ13224, FN3KRP, FOXE3, FRMPD1, FUT3, FUT5, GAS2L1, GATA3, GEMIN8, GOLGA6A,
GOLGA8G, GON4L, GOT1, GPATCH4, GPR68, GPR75, GSC2, H2AC15, H4C7, HCFC1, HCG4B, HCRT, HCRTR1, HEATR6, HES2, HESX1, HEXB, HHLA2, HIC1, HIVEP1, HNF4A, HOXB8, HOXD9, HR, HSP90AA1,
HUWE1, IDH3G, IFNA10, IFNA16, IFNB1, IGHMBP2, IL1A, IL25, IL36R, ILRUN, INTS1, ITGA2, ITPK1, JAK3, KCNG2, KCNH1, KCNH6, KCNK13, KCNQ2, KCNQ4, KIF1A, KIR3DS1, KISS1, KLF17P1, KLHL1,
KLK14, KXD1, LLPH, LOC100130354, LOC100131532, LOC100170939, LOC100287590, LOC100288594, LOC440792, LOC729799, LPAR3, LY6G5C, LYRM9, MAGEC3, MAGIX, MAML3, MAP2K4, MAP3K13, MAPK4, MAPK8IP1, MBL1P, MEAK7, MED13L, MGAT4C, MIP,
MLLT1, MMP17, MRPL41, MRTFA, MTAP, MTHFR, MX1, MYBPC2, MYCNOS, MYH13, MYH15, MYO7B, MYRF, NCDN, NDUFA8, NEU2, NEU3, NPAP1, NPC1, NPFF, NRDE2, NTN3, OCM2, OPN1SW, OR1E1,
ORC3, OTOR, PAGE4, PAPPA2, PCDH11Y, PCDHGA11, PCDHGC3, PDPR, PIH1D1, PIP4K2C, PITPNM3, PLA2G4C, PLA2R1, PLEKHH3, POLR2J4, POMC, POMT1, PPY2P, PRKCG, PRLH, PSTPIP1, PTGER1, PTPN21, PXN, RAB27B,
RAB6A, RAP1GAP, RAP2A, RAPGEF3, REX1BD, RGS14, RIMS2, RPL34, RPS6KA5, S1PR5, SARDH, SCARF1, SCT, SEMA4A, SIGLEC6, SLC12A3, SLC25A23, SLC26A1, SLC38A7, SLC4A5, SLC66A1, SLC6A7, SLC9A1, SLC9A7, SMAP1,
SORCS3, SOS2, SOX1, SOX14, SPAM1, SPART, SPATA6L, SPIDR, SSTR3, STAM2, STX7, SUPT7L, SYT12, TAF6L, TAL1, TAS2R14, TBC1D30, TCF21, TDRD12, TEX13A, THPO, TKFC, TNFRSF4, TP53I11, TPMT,
TREX2, TRPA1, TRPC2, TTLL3, TTLL5, USP13, USP34, WIZ, WNT1, WRNIP1, XIAP, XYLB, ZBTB32, ZBTB7C, ZFPL1, ZNF135, ZNF205-AS1, ZNF350, ZNF440, ZNF510, ZNF587, ZNF771, ZNF814, ZNF839, ZPR1P1

Down-regulated or lower (300):
ABRAXAS2 ACAT1 ACSF2 ACTR1B ADAM10 ADAM20 ADH7 ADPGK ALS2CL ANKZF1 APBA1 APOL6 ARCN1 ARFRP1 ARMCX5 ASH2L ATP10B B4GALT6 BBIP1 BCAS2 BUB1 C1orf174 C3 CACYBP CAPZB
CBX8 CCDC106 CCDC28A CCDC28B CCDC90B CCL22 CCNB1IP1 CCT8L2 CDC123 CDH18 CDK13 CDK2 CDR2L CENPS CEP85 CFAP70 CFL1 CFTR CGRRF1 CHPF2 CLPP COASY CORO7 COX10 CPA2
CPS1-IT1 CREBZF CRYGC DALRD3 DCTN6 DECR2 DIS3 DNA2 DNAJB12 DOLPP1 DPH2 DVL1 DYNC1LI1 EEF1A1 EIF4A3 EIF4E2 EMID1 ENOX2 ERP44 EXOC6B F10 F12 FAM174C FASTKD2 FBXL2
FBXO9 FEV FGB FKBP1B FOLR2 FOXRED2 FZR1 GABPB1 GALK1 GFER GLRX3 GMPPB GNAS GNB5 GPN3 GPR45 GPX7 GTPBP4 HAUS5 HDAC3 HECA HIF1A HMGXB3 HMHB1 HNF1B
HTR6 HTR7 HYDIN ICMT IFT25 IL11RA INCENP INHBA INO80B ITSN2 JADE2 KAZALD1 KCNA4 KCNC2 KIF15 KIF18A KIF4A KLF2 KMT2A KRT37 KRT38 KYAT1 L1CAM LMCD1 LMF1
LMTK2 LOC100506469 LRRC20 LRRC37BP1 LY75 LYPLA2P1 MADD MAP1LC3C MAP7D3 MBD4 MBNL1 MED4 MID1IP1 MLYCD MNMIP1 MOSPD3 MRPS28 MSL2 MTIF2 MYO6 NAA16 NAA80 NDC1 NDUFAF5 NEIL3
NELFB NIPSNAP1 NOC2L NPPB NR1H3 NUFIP1 NUP160 NUP205 NUP88 NUSAP1 OR7E36P ORC6 P4HA2 PAFAH1B2 PAK2 PASK PAX9 PDE1C PDHB PEX12 PGK1 PHF8 PHTF1 PIGC PIK3R4
PKM PLEKHB2 PMS2P3 PNPLA2 PNPLA3 POLR2C PPP2R5A PPP3CB PRIM1 PRKAA2 PRKACG PRORP PRSS2 PSAT1 PSMD5 PTPRG PUM3 QTRT2 RAB1A RAB26 RAD51 RAD9A RBCK1 RBM48 RBPJ
RCC1L RCE1 RETSAT RHBG RPL13P5 RPL21 RPL22 RPL30 RPL32 RPL36A RPL39 RPL41 RPS18 RPS2 RPS23 RPS24 RPS4X RPSA RRN3P1 RTCB RUSF1 SCLY SCP2 SDAD1 SDC1
SDF4 SEC23A SEC24C SELENOF SEM1 SEMA6C SEPHS1 SERINC1 SH3TC2 SIDT2 SIRPB1 SLC22A14 SLC25A14 SLC27A5 SLC30A5 SLC35F6 SLC5A5 SMAGP SMC2 SNRPC SNRPE SNX10 SPATS2L SS18L2 SSUH2
ST3GAL5 STAT4 STK11 STMN2 STX10 TAF4 TARBP2 TATDN2 TBC1D8 TBCB TERF2IP THAP11 THOC7 TINF2 TLE1 TM2D1 TM4SF4 TM9SF3 TMBIM4 TMEM109 TMEM168 TMEM209 TMEM97 TMPO TMPRSS5
TNFRSF21 TNNC1 TOP3A TRAF6 TSNAX TSPYL2 TTC1 TTF1 TUBA1C TUBA4A TUBGCP4 TYR TYW2 UBA3 UBE2I UBE2S UQCC1 USF2 USP16 WDR12 ZDHHC18 ZDHHC6 ZNF189 ZNF428 ZNF592
